RP11-539L10.3-ASO_G0251580_AD_05-DEGs
Homo sapiens, Enrichr library FANTOM6 lncRNA KD DEGs

Set type: genes differentially expressed after knockdown, knockout, mutation or overexpression of the named gene
Resource: https://fantom.gsc.riken.jp/6/

Up-regulated or higher (34):
- ADAMTS15 (ADAM metallopeptidase with thrombospondin type 1 motif 15)
- ADGRG1 (adhesion G protein-coupled receptor G1)
- ANKDD1A (ankyrin repeat and death domain containing 1A)
- B4GALNT1 (beta-1,4-N-acetyl-galactosaminyltransferase 1)
- CLU (clusterin)
- CPA4 (carboxypeptidase A4)
- CSRP2 (cysteine and glycine rich protein 2)
- DDIT4L (DNA damage inducible transcript 4 like)
- DYNC1I1 (dynein cytoplasmic 1 intermediate chain 1)
- EGFL7 (EGF like domain multiple 7)
- G0S2 (G0/G1 switch 2)
- GPX3 (glutathione peroxidase 3)
- HSPB8 (heat shock protein family B (small) member 8)
- KCNAB2 (potassium voltage-gated channel subfamily A regulatory beta subunit 2)
- KIF21A (kinesin family member 21A)
- LOC730101 (uncharacterized LOC730101)
- LPCAT1 (lysophosphatidylcholine acyltransferase 1)
- MEST (mesoderm specific transcript)
- MIR4664 (microRNA 4664)
- MLLT11 (MLLT11 transcription factor 7 cofactor)
- NINJ1 (ninjurin 1)
- NMT2 (N-myristoyltransferase 2)
- NRG1 (neuregulin 1)
- PANX2 (pannexin 2)
- PIR (pirin)
- PLAA (phospholipase A2 activating protein)
- PTPRU (protein tyrosine phosphatase receptor type U)
- RAC2 (Rac family small GTPase 2)
- SACK1H (scaffolding CK1 anchoring protein H)
- SEMA7A (semaphorin 7A (JohnMiltonHagen blood group))
- SESTD1 (SEC14 and spectrin domain containing 1)
- TUBA4A (tubulin alpha 4a)
- TXNL1 (thioredoxin like 1)
- WNK4 (WNK lysine deficient protein kinase 4)

Down-regulated or lower (84):
- AGL (amylo-alpha-1,6-glucosidase and 4-alpha-glucanotransferase)
- ANGPT1 (angiopoietin 1)
- ARHGEF9 (Cdc42 guanine nucleotide exchange factor 9)
- ARL17A (ARF like GTPase 17A)
- ARPP19 (cAMP regulated phosphoprotein 19)
- ATG2B (autophagy related 2B)
- C1RL (complement C1r subcomponent like)
- CACNA2D1 (calcium voltage-gated channel auxiliary subunit alpha2delta 1)
- CCDC61 (coiled-coil domain containing 61)
- CCDC92 (coiled-coil domain containing 92)
- CCL2 (C-C motif chemokine ligand 2)
- CD59 (CD59 molecule (CD59 blood group))
- CLDN1 (claudin 1)
- CNOT9 (CCR4-NOT transcription complex subunit 9)
- CNTRL (centriolin)
- COG5 (component of oligomeric golgi complex 5)
- COL4A2 (collagen type IV alpha 2 chain)
- DEAF1 (DEAF1 transcription factor)
- DYNC2LI1 (dynein cytoplasmic 2 light intermediate chain 1)
- FABP4 (fatty acid binding protein 4)
- FGF1 (fibroblast growth factor 1)
- FYN (FYN proto-oncogene, Src family tyrosine kinase)
- GBP1 (guanylate binding protein 1)
- GDAP2 (ganglioside induced differentiation associated protein 2)
- GMDS (GDP-mannose 4,6-dehydratase)
- GPATCH2L (G-patch domain containing 2 like)
- GPC6 (glypican 6)
- HIP1 (huntingtin interacting protein 1)
- HSD17B1-AS1 (HSD17B1 antisense RNA 1)
- IKBKB (inhibitor of nuclear factor kappa B kinase subunit beta)
- KCNK2 (potassium two pore domain channel subfamily K member 2)
- KLC1 (kinesin light chain 1)
- LATS2 (large tumor suppressor kinase 2)
- LINC01085 (long independently transcribed non-coding RNA 1085)
- LINC02482 (long independently transcribed non-coding RNA 2482)
- LOC101927055 (uncharacterized LOC101927055)
- LOX (lysyl oxidase)
- LRSAM1 (leucine rich repeat and sterile alpha motif containing 1)
- MAML3 (mastermind like transcriptional coactivator 3)
- MCUB (mitochondrial calcium uniporter dominant negative subunit beta)
- MGAT5 (alpha-1,6-mannosylglycoprotein 6-beta-N-acetylglucosaminyltransferase)
- MMP3 (matrix metallopeptidase 3)
- NCAPD2 (non-SMC condensin I complex subunit D2)
- NCOA1 (nuclear receptor coactivator 1)
- NUDT6 (nudix hydrolase 6)
- PABIR2 (PABIR family member 2)
- PAIP2 (poly(A) binding protein interacting protein 2)
- PCM1 (pericentriolar material 1)
- PFKFB2 (6-phosphofructo-2-kinase/fructose-2,6-biphosphatase 2)
- PIGG (phosphatidylinositol glycan anchor biosynthesis class G (EMM blood group))
- PLD1 (phospholipase D1)
- POLR2J4 (RNA polymerase II subunit J4 (pseudogene))
- PPP2R3B (protein phosphatase 2 regulatory subunit B''beta)
- PRELP (proline and arginine rich end leucine rich repeat protein)
- PREP (prolyl endopeptidase)
- PRKDC (protein kinase, DNA-activated, catalytic subunit)
- PTOV1-AS1 (PTOV1 antisense RNA 1)
- QSER1 (glutamine and serine rich 1)
- RALB (RAS like proto-oncogene B)
- RALBP1 (ralA binding protein 1)
- RNF130 (ring finger protein 130)
- ROCK1 (Rho associated coiled-coil containing protein kinase 1)
- RPL18AP3 (ribosomal protein L18a pseudogene 3)
- RPL7AP6 (ribosomal protein L7a pseudogene 6)
- RWDD4 (RWD domain containing 4)
- SAMD5 (sterile alpha motif domain containing 5)
- SEMA6A (semaphorin 6A)
- SEPTIN11 (septin 11)
- SNORD32A (small nucleolar RNA, C/D box 32A)
- SOX6 (SRY-box transcription factor 6)
- STAT2 (signal transducer and activator of transcription 2)
- STAT5B (signal transducer and activator of transcription 5B)
- SYNPO2 (synaptopodin 2)
- TBCK (TBC1 domain containing kinase)
- TBL1X (transducin beta like 1 X-linked)
- TEAD1 (TEA domain transcription factor 1)
- TGOLN2 (trans-golgi network protein 2)
- TMEM42 (transmembrane protein 42)
- UBE2N (ubiquitin conjugating enzyme E2 N)
- UGGT1 (UDP-glucose glycoprotein glucosyltransferase 1)
- VCAN (versican)
- WTAPP1 (WTAP pseudogene 1)
- XNDC1N (XRCC1 N-terminal domain containing 1, N-terminal like)
- ZNF284 (zinc finger protein 284)
